Organism: Homo sapiens
Source: Enrichr library Sciplex Drug Perturbation Signatures 2025
Set type: genes differentially expressed after treatment with a drug or compound
Resource: https://jaspar.elixir.no/

Up-regulated or higher (498):
SND1, EGLN1, SLC25A21, TGIF1, NME4, LRPAP1, PIAS1, RCC1, CBR4, CNNM1, MRTFA, CENPP, GPT2, SSR2, RNF145, BRIP1, RBBP4, HNF4G, PRNP, ENTREP2, SCAMP2, TRAPPC9, ARHGAP18, FBXO17, EPB41L1,
TPM4, AFAP1, SLC38A10, EP400, AKR1B10, RPLP1, SLC7A5, CREB1, LYPLA1, CLDN2, MTDH, APLP2, ST8SIA4, ZNF236, DST, POLE, ZHX3, CHD4, DCBLD2, AKR1C2, WWTR1, PRCP, EMSY, MRPL41, WWOX,
MGRN1, UBE3A, INAVA, NSA2, AMBRA1, GAPDH, FNBP4, HMGCS1, CSDE1, CNN2, FKBP1A, ATAD2, BLM, BRCA1, EPAS1, GRINA, COXFA4, LIN54, UBTF, GART, LIN9, PPP1R9A, NAA15, ATP2B1, SMURF2,
SPINT2, EPB41L4A, SIPA1L1, RTN3, KLHDC4, TMEM245, PRP4K, NFIA, PDS5B, CRTC3, PDLIM5, TMCC1, PSPC1, IRAK1, COG2, NEDD9, CTSD, ITFG1, ROCK2, COX4I1, BLTP1, UBA2, STIL, WWP1, SMURF1,
ALG8, DDX17, FADS2, AP3B1, PRRC2C, TNRC18, METTL8, ECI1, HSPA4, KLHL22, RYBP, PPIA, CLU, GDI2, ANAPC11, ALCAM, ZNRF1, SLC35F3, SOAT1, IMMP2L, UQCRQ, KTN1, MOSMO, NOSIP, RHOBTB1,
PDZD8, PITPNM2, PHGDH, CLPTM1, FBXO9, SLC38A1, CEMIP2, TNFRSF1A, CASC3, TLE1, DSTN, MISP, MYRF, RPL39, FTH1, BAG1, TOR1AIP2, CALM2, PHF3, TEAD1, BSG, EREG, ECT2, FAT1, STT3B,
SLC5A3, COL4A3, SMYD3, UBL4A, TCEA1, MAP3K2, TRIP4, ZMYND8, RRP1B, MYO5C, NCLN, ROMO1, SEL1L, AKR1B1, RPL37A, EZH2, INO80E, TCF7L2, VEZT, BRAT1, PHF21A, LMF2, KLHL8, FBXL2, LRP10,
NGLY1, FAM120A, PFN1, SKAP2, LMNA, PTBP1, JMJD1C, RPS16, FLNB, ANKRD52, NCOR2, BOD1L1, PHTF2, SMC1A, PHLPP2, KCNH8, NUCKS1, DIP2A, CAPZB, ATP5F1D, PALS1, RAD21, OLA1, PPP1R12A, CMSS1,
COX6C, ITPKC, COG5, PRPF38B, TLN1, GARRE1, TERF2, CADM2, ATP6V0E1, VPS72, MED13L, PRRC2B, NUP155, NPRL3, ANLN, FRS2, GSTCD, LOC112694756, KMT2C, PRC1, LNX1, MTX2, BICC1, DNAJB6, SH3D19,
APRT, GPX2, DPYSL2, CENPB, GPC6, LIMCH1, MTPN, SLC44A1, FRK, TMEM120B, AUTS2, ZNF652, E2F3, ARID4B, DAG1, RPS29, GALNT15, ATRX, IGF2BP1, PDXK, SF3B2, LSM14A, PCNA, CDK6, HS2ST1,
TGOLN2, COMMD10, MYO1E, AGR2, DHDDS, CUEDC1, AHNAK2, AHNAK, RETREG3, FLII, ECPAS, ARMC8, NUDCD3, SACS, TMEM135, PLK4, RABGAP1, ST3GAL2, TTC1, CHLSN, STIP1, YLPM1, FSTL3, CAMK2G, CEACAM6,
ANKRD27, LPP, TCF25, TK1, ENAH, PPP4R2, RSRC1, SNRNP70, MED27, ASH1L, TAPBP, DENND1A, CMIP, SRPK1, COP1, SLC35E3, TRPC4AP, ESF1, NACA, TOP6BL, PPDPF, LDAH, LIN28B, EMP3, KRCC1,
WDR72, COQ8B, TIMM44, PLD5, BASP1, ZKSCAN5, CAMSAP2, TKT, REPS1, ANXA2, MAPK14, NTS, CAPNS1, UGDH, IWS1, SSR4, EPHX1, PROS1, KRT8, PRKDC, LY6E, WDR43, KRT18, GHDC, GRAMD1B,
GFOD1, RPL10A, ITGAV, HERC1, FKBP3, ELOB, RBL1, KAT6B, OPN3, CLTC, NMT1, LGALS3BP, RBM47, TUBB, DENND5A, ITGB1, GPRC5A, MUSK, TPI1, PROC, ARID1A, MFGE8, PTK2, SLC1A5, CLSPN,
EIF5AL1, DNMT1, SREBF1, UQCR11, ENO1, APBB2, RTN4, MAML2, RPL21, HSDL2, PRR14L, GNPDA1, STAU1, EPN1, UGGT1, HMG20A, RPL31, EIF2AK1, SGO2, MSN, TBC1D5, GSK3B, MAP4, DLC1, WTAP,
IFT54, ACOT9, ZFHX3, FLNA, DOCK5, CST3, CALR, GOLM1, ZFP36L1, RPSA, SLC9A2, CAVIN1, DHX15, ANKLE2, LRCH3, RRP36, SPAG16, LITAF, TMC7, CHST11, KAT6A, MB21D2, FBXO46, PBK, KDM6A,
AKR1C3, CALM1, PA2G4, FERMT2, EIF4G1, GPHN, PPP6R3, KATNBL1, IGF2BP3, EXOSC5, POLR2L, CD2AP, TMTC2, RAD18, DHX9, SLC19A1, BUB1, DOCK10, POLR1A, RB1, LAMA4, SPIDR, KRT7, YME1L1, NT5C3A,
PAICS, SLC35F6, DKK1, TRAK1, ACLY, NETO2, ALDH1A1, KIF4A, CD151, SEPTIN9, KNTC1, ZBTB38, MIDN, ANXA1, VKORC1L1, CASK, VPS13D, FTL, CTSZ, PACS1, IDH3B, TNS3, PKM, CENPF, PPP1CB,
CARHSP1, NACC2, MKI67, NUP153, TUFM, YWHAE, PDIA6, XRCC6, TMEM167A, ZNF367, NRP2, SMAD6, JPT1, PARD3, PLP2, CENPE, PANK2, PLCE1, PFKP, CCDC14, PLEC, ZDHHC5, ZZZ3, KIFC3, FBXO42,
PTMS, SUMO1, COX8A, CATSPER2, KRT81, MGST1, HIF1A, SFXN1, IL6ST, CNIH4, MYOF, LRIF1, FAR1, SYNE2, GPC1, AKR1C1, ACO2, MPZ, FN1, LAMP1, SEC16A, TBXAS1, GTF3C2

Down-regulated or lower (499):
ABCC1, ABCC2, ABCC3, ABCC4, ABI1, ABTB3, ACACA, ACACB, ACADVL, ACBD3, ACER3, ACSL3, ACTN1, ADAM17, ADD1, ADGRA3, ADNP, AFF4, AGAP1, AGO2, AHI1, AKAP10, AKAP12, AKAP13, ANK3,
ANO10, ANO6, AOPEP, AP2B1, AQR, AREG, ARFGEF1, ARHGAP26, ARHGAP5, ARHGEF28, ARHGEF3, ARID2, ARID5B, ARIH1, ARL4C, ASAP1, ASPH, ATE1, ATOSA, ATP5MC2, ATP8B1, ATP9A, ATXN1, ATXN2, ATXN3,
AVL9, AZIN1, BABAM2, BAIAP2L1, BAZ1A, BAZ2B, BIRC6, BLTP2, BMPR1B, BPTF, CA12, CACNA1D, CACNG8, CALU, CAPN7, CCDC91, CCND3, CCNK, CDC42BPA, CDC42BPB, CDK12, CDK17, CEP89, CFDP1, CHD6,
CHPT1, CKAP4, CLIP2, CMBL, CNOT1, CNOT4, CNTNAP3, CNTNAP3B, COG7, COL27A1, COL4A4, COL4A5, CP, CPLANE1, CPNE8, CREBRF, CSGALNACT1, CSPP1, CSTPP1, CUX1, CYP24A1, DAPK1, DDB1, DEAF1, DIAPH2,
DIAPH3, DIP2B, DLG1, DLGAP3, DNAH14, DNAJB14, DNAJC22, DNAJC5, DOCK4, DOCK7, DPM1, DPY19L1, DROSHA, DYM, EFNA5, EHBP1, EIF2AK2, EIF4G3, ELMO1, EML4, ENOSF1, EPB41, EPG5, EPN2, EPS15,
EPS8, ERC1, ERCC1, ERRFI1, ETNK1, ETV6, EVA1C, EVI5, EXOC2, EXT1, FAM107B, FBXL18, FBXL20, FGA, FGB, FGD6, FGF13, FGFR1, FILIP1, FMNL2, FNBP1, FNDC3B, FOSL1, FRAS1, FSTL4,
FTO, FYCO1, GALK2, GCC2, GCFC2, GCLC, GCNT2, GFPT1, GK5, GLG1, GLIS3, GNAS, GOLGB1, GOLPH3L, GPATCH8, GPCPD1, GPR135, GPR39, GRB10, GSE1, HBP1, HDHD3, HIP1, HKDC1, HNRNPD,
HOOK3, HP1BP3, HSPA9, IDH1, IFT88, IGF1R, IGFBP4, IQGAP2, IRS2, ITGB5, ITSN2, JAK1, KANK2, KANSL1, KCNT2, KCTD20, KDM2A, KDM5B, KIAA0319, KIF13A, KIF18B, KIFAP3, KYNU, LAMB1, LARGE1,
LDLRAD4, LGALS12, LGR4, LHFPL2, LIMD1, LIPH, LMTK2, LNPEP, LPGAT1, LRMDA, LRP1B, LRPPRC, LRRC23, LUC7L, LUC7L3, MAN1A2, MAP3K20, MAP4K3, MAP4K4, MAP7, MAPRE2, MBD5, MBNL2, MDM2, MEGF9,
MEIS3, METTL15, MGLL, MKLN1, MLPH, MORF4L2, MSH2, MTUS1, MUC5AC, MVP, MYCBP2, MYO5A, MYO9A, N4BP2L2, NAA50, NAPG, NBEA, NBEAL1, NCEH1, NCOA2, NCOA6, NCOR1, NEDD4, NF1, NFAT5,
NFATC3, NOP58, NOTCH3, NPAS2, NR2F6, NR6A1, NRG1, NRP1, NSD3, NSMCE2, NTN4, NTRK3, NUBPL, NUFIP2, NUP160, NUP88, NVL, OSBPL8, OTUB1, P4HB, PABPC1, PAIP2, PAK4, PAPPA, PAPSS2,
PATJ, PBX1, PCDH9, PCDHB16, PCNX2, PCNX4, PCSK6, PDE10A, PDE4B, PDE4D, PDE8A, PDIA3, PDXDC1, PGK1, PHACTR2, PHKA2, PHKB, PHLPP1, PIGU, PIR, PITPNA, PLAUR, PLCB1, PLCB4, PLEKHH2,
PLPP1, POC1B, POFUT3, POM121, POTEF, PPIB, PPM1B, PPM1G, PPP2CB, PRKCA, PRKCSH, PRKD2, PSD3, PSMB2, PSMB3, PTBP2, PTBP3, PTGES2, PTGR1, PTPN4, PTPRJ, PTPRK, PTPRM, PXMP2, PYGO1,
RAB10, RAB22A, RAB28, RAB2A, RAB3GAP2, RALGAPB, RANBP17, RAP1B, RARRES1, RARS1, RASA2, RBFOX3, RBM39, RBM41, RBM6, RBPMS, RCOR1, RERE, REST, RFX7, RGS20, RHPN2, RICTOR, RNF103-CHMP3, RNF213,
RNF216, RNLS, ROBO1, RORA, RPL15, RPL18, RPL19, RPL23, RPL29, RPL6, RPLP0, RPN2, RPRD2, RPS3, RPS5, RPS6KA3, RPS8, RRBP1, RRM2B, RSF1, SASH1, SBF2, SCAF8, SCLT1, SDCCAG8,
SEC31A, SEC63, SEMA3C, SENP6, SEPTIN6, SEPTIN7, SERINC5, SERPINB6, SERTAD2, SESTD1, SF3B1, SGMS1, SH3KBP1, SHANK2, SINHCAF, SKP1, SLC16A3, SLC22A23, SLC22A3, SLC23A1, SLC25A16, SLC27A2, SLC36A4, SLC49A4, SMAD2,
SMAD3, SMG6, SMOX, SNAP25, SNX14, SP3, SPNS1, SPRED2, SQSTM1, SRPK2, SSH2, SSR1, STARD7, STAT5B, STIM1, STRN3, SUCLG2, SURF4, SUZ12, SYT1, TAF15, TANC1, TANK, TBC1D8, TBCB,
TBL1X, TBL1XR1, TCF12, TES, TFCP2, TFG, TFPI, THRAP3, THSD4, TJP1, TLK1, TM7SF3, TMBIM6, TMEM165, TMEM230, TMOD3, TNFRSF10B, TNFSF15, TNRC6B, TOM1L1, TOM1L2, TOP2B, TP53BP1, TPM2, TRA2A,
TRAM1, TRERF1, TRIO, TRPC1, TTC28, TTC7B, UBAP2, UBE2E1, UBE2H, UBN1, UBOX5, UBR4, UGP2, UHMK1, URI1, USP34, USP36, USP8, USP9X, UTP6, VAMP2, VCAN, VCL, VPS13C, VPS26C,
VPS53, VPS54, VSIG10, VTI1A, WAC, WDFY2, WDR26, WIPF1, XIAP, XPO1, YBX3, YIPF4, YWHAQ, ZC3HAV1, ZCCHC10, ZFX, ZMYM2, ZNF207, ZNF37A, ZNF609, ZNF618, ZNF765, ZNRF3, ZSWIM6

Gene set: A549 A-366 100NM 24H
